Gene set: A549_Lenalidomide_100nM_24h
Species: Homo sapiens
Database: Harmonizome dataset Sci-Plex Drug Perturbation Signatures
Description: Lenalidomide 100nM perturbation in A549 cell line at 24h timepoint (Sci-Plex)
Set type: drug perturbation
Association: gene-drug perturbation associations by differential expression of gene following drug perturbation
Measurement: gene expression by RNA-seq

Increased expression (500):
GAPDH, KRT8, PKM, ALDH3A1, ENO1, KRT18, RAB10, AKR1C3, FTL, KPNB1, NRCAM, PRRC2C, NCOA3, HSP90AA1, ROCK2, TUBB, FLNA, KRT7, ALDH1A1, MKI67, TPI1, HNRNPUL1, CD81, CAPNS1, PUM3,
RPL38, TEAD1, TCF12, ANXA2, PRKDC, CYB5B, KTN1, TKT, PLEC, MYOF, MYO1B, HNRNPU, CELF1, SKP1, SNRPB, AKR1C2, LOC112694756, GNPDA1, ASAP1, ANKRD11, CSGALNACT1, WAPL, RC3H2, DPP8, S100A6,
EIF4G1, FTH1, CAMSAP2, AGR2, SEPTIN9, KDM5A, PUS7, TBC1D5, MMS22L, LDHA, MED13, DOCK10, EIF3A, ACTN4, FADS2, SERBP1, KIAA0319, AFG2A, UBL4A, KRT19, KMT2C, TNFRSF10A, RPS2, MAP1B, ANXA1,
NFE2L2, HSP90AB1, PSMD11, TMPO, TALDO1, SCAF11, CCND1, PHF14, ZFAND3, RDH11, BRCA1, SETX, EREG, POLR2L, SMARCC1, MBNL1, PRR11, FYCO1, LARP1, BASP1, SAE1, RPL27, SMYD3, PRC1, TMSB10,
TJP1, SLIT3, SOCS4, BSG, UBE2Z, S100A10, EHD2, ARPC2, MGST1, ZC3H18, POLK, NUCKS1, HMOX1, CSNK2A2, NUDC, KMT2E, ANKRD17, KIF2A, EML4, CAVIN1, SFTPA2, TAOK1, SLC3A2, MED27, IQGAP1,
NFIA, MLLT10, C1QBP, MYO9B, PSMC4, RBM47, PSMD5, STIP1, GINS1, UBTF, GRAMD1B, NCKAP5, HM13, PUM1, PRKAR2A, RPL29, IPO9, CCDC88A, RPS5, CALM2, U2SURP, GSE1, CCNY, KIF5B, SRSF7,
THRAP3, SMIM44, SF3B3, GIGYF2, TTC3, SNRPA, TRAPPC9, NRDC, FLNB, APPBP2, GOLM2, SELENOI, NRIP1, CENPF, EIF5B, OSMR, LRRC58, CUL3, TNRC6A, TASP1, MYCBP2, TK1, LATS1, GPC1, COTL1,
SRPK2, TLN1, RSL24D1, DDX17, EIF3I, RPS6KB1, YWHAE, C12orf75, RSPO3, AATF, TRAF3, MELK, FNBP4, JARID2, SET, H3-3B, BICD1, AREG, MTPN, TUBA1C, GALNT14, USP37, EYA4, ATXN2, DLG5,
MYO18A, DCAF5, CHD4, CTSL, TXN2, RPL3, NHP2, UBB, YLPM1, NAA50, SON, ZNF33A, ELOB, SCD, PTP4A1, SOCS5, SPATS2L, RPL39, ARPC3, ZFP36L1, CDC27, UBA1, ATM, NR2F2, ST8SIA4,
RPL32, STIM1, HSPD1, NSD2, TMEM181, STAU1, HJURP, FAM13A, MTDH, DPY19L1, DDX1, NT5C2, RNPS1, FRK, MORC4, MYBL2, OPA3, FAM222B, ACTR2, PRKD1, AHNAK2, RSL1D1, FKBP5, RPS19, TSC22D1,
PDS5A, ABTB2, PCSK5, STK38, SPAST, TCF7L2, EEF1D, PTPN11, MYO10, FOXO3, HNRNPA2B1, PIGN, SSH2, HSPB1, UGGT1, ALDH3A2, PIR, GNB1, HSP90B1, TCERG1, TBC1D14, PRMT1, ARHGAP11B, PA2G4, ANKRD28,
UBN1, CCND3, MAGI3, MAP3K14, ADD2, SANBR, IPO4, IRF3, DNM1, ELP4, RPS16, NPAS2, EIF2A, KYAT1, CLASP1, FXR1, DDX56, FRAS1, MRTFB, WNK1, VGLL4, CLPX, CPSF3, KPNA2, VAPB,
USH1C, YWHAB, ASPM, RCL1, DNMBP, RPL18A, METTL16, NCEH1, SREK1IP1, LRIF1, ZZZ3, WDR72, CTNNB1, FBXO42, SMC6, UNC93B1, RFX3, DDHD2, DCAF10, UBE3C, BTN3A3, WNT7B, PKD1L2, EXOSC2, SMG5,
YIF1B, MCM3AP, LNPEP, GALNT18, ARPC4-TTLL3, ARHGAP10, FER, RPL37, NUP88, XRCC6, KDM4C, CD2AP, RPN2, SLC22A23, NRG2, EIF4A1, HARS1, MYH9, GCLC, RPL8, SHCBP1, MECP2, TCEA1, LPP, METTL2A,
TYW1B, LRRC41, KMT2A, CLSPN, MCPH1, DNM1L, DEK, PLXNB2, UBR4, CPLX2, RCN1, PPP2R5C, TOB1, UGGT2, NEDD4L, UBE2M, RTN4, CCNI, PPP2R1A, FAF1, AGFG1, GPS2, BCOR, PDCD11, DHX9,
SBNO1, CAPZB, HACL2, CTNNA3, CDV3, FBL, COX7A2, CREM, HINT1, STAMBP, NEBL, CIAO2A, TUBA1B, ITPR2, COMMD1, STXBP4, PDSS1, SWAP70, RIPK1, PSMD8, COPB1, NIPBL, AURKAIP1, PPP3CA, HADHA,
GPD2, RPTOR, RFWD3, RIN3, OXR1, ZNF281, STARD7, LRBA, PEAK1, RSRP1, AGTPBP1, RPL10A, EPB41, ARID4A, MBTD1, LMNB1, GLO1, AHSA1, PPP6R3, VPS45, CLDN1, FTO, ARB2A, GTF2E2, AURKB,
SMG6, CHMP2B, AUP1, ENOX2, STRN3, NKTR, ERCC8, BOD1L1, FAM199X, IER5L, VPS72, NUP54, PRKAG1, SPDL1, IDE, VPS35, ZNF106, MARCHF7, AFF1, WDR75, MSH3, DMWD, EIF4B, SPOP, BBX,
ERCC6L2, UGDH, KCTD13, CHCHD2, USP47, TUT4, PCNX4, DERA, ARHGAP17, H2AZ1, SCAI, NUSAP1, ATG4B, APRT, KIF23, ADI1, GRB2, UQCRC2, PLOD3, VAV2, ZNF143, NUP58, SLC38A1, RPL11, HSPA8,
BAZ2A, CAPN2, TAGLN2, GPATCH4, TOP2A, EMC10, PRDX5, VPS8, CYP4F3, DDX11, BLVRB, MBTPS1, MTF2, GUCY1A2, TUBD1, CCDC150, CUTC, NAP1L4, PTBP3, CAPRIN1, HPRT1, HMGA1, TATDN1, ARID4B, LAPTM4A

Decreased expression (500):
PDE4D, THSD4, ABCC3, KYNU, TBC1D8, ZBTB20, CA12, EXOC6B, PRKCA, PDE8A, GPCPD1, FHIT, RHPN2, ERC2, NFAT5, PMEPA1, TTC28, GPATCH8, TPM4, RORA, MUC5AC, PLCB1, FNDC3B, EPS8, EHBP1,
SH3D19, GLIS3, ARHGAP26, MTUS1, EFNA5, ANXA4, FAM107B, PDE3A, CACNA1D, IMMP2L, ABCC2, CD44, SERPINE1, BMPR2, CNTNAP3B, WWOX, PTGR1, FN1, EXT1, CLIP1, PCDHB16, BICC1, RERE, LRMDA, USP9X,
ASPH, SHTN1, ZNF609, EVA1C, BMPR1B, FOXP1, CSTPP1, GPRC5A, CLIP2, TNPO1, FANCC, VPS13C, TBL1X, ERRFI1, PICALM, CYP24A1, TFPI, PLA2G4A, ZSWIM6, AKAP12, MRPL13, PRRC2B, THSD7A, SLC23A1, JMJD1C,
MCU, FMNL2, ZMYM2, ELMO1, PACS1, RNF145, NR3C1, RNF38, NTN4, ZNF207, GRAMD1A, NEDD4, CHD9, SMURF2, P3H4, RAP1B, STX8, DHRS3, RNF19A, PSME4, NUMB, PDE10A, MTHFD1L, TAF15, PDE7B,
EIF4G3, SPAG9, ARIH1, FRMD3, USP34, LGR4, NBEA, PIAS1, ABHD2, CAMK2D, AUTS2, SESTD1, ARID2, RALGAPA2, FBXL17, CTBP2, RPS17, TRIO, ETFA, USP8, VTI1A, GULP1, SYAP1, TM4SF20, PRKCSH,
FZR1, SQSTM1, GALNT1, ZFC3H1, MLEC, B4GALT1, CYSTM1, MYO1E, NRG1, SRGAP1, LIMCH1, PRKD2, CDC42BPA, SHLD2, LDLRAD3, CUX1, CPLANE1, TMPRSS4, MEGF8, PLEKHA7, CYP20A1, GLG1, CP, SH3PXD2A, TNRC18,
CRIM1, MORF4L1, LHFPL2, ABL1, TMEM156, BTBD7, KMT5B, MAPKAP1, RPAP2, POLR2A, RASAL2, CNTN1, CAMKMT, SHANK2, TENT2, PATJ, ITGB1, LMBR1, SLC35F3, CDK12, PHACTR4, COP1, DSCAM, TACC2, KIF13B,
MAP4, RPS6KA3, CDC42BPB, BAZ1A, USP54, VIM, RHOBTB1, CRTAP, CRTC3, TFCP2, RNF43, RAPH1, MAPK1IP1L, NFATC3, PHGDH, FOSL1, TPR, MKLN1, MTCL2, CLINT1, ITGB5, MSI2, TNPO3, DIAPH2, KIAA1958,
APBB2, ANAPC5, LRP10, ATXN10, IGFBP3, BTAF1, ANK3, SLC12A2, LRRK2, PITPNC1, RCOR1, FAM177A1, EPN2, ZMAT4, MYO6, TLK1, ATRX, RIOK3, ANKRD26, PTPRM, ACACA, IARS1, TBX18, AKT3, PLD5,
HSPG2, WDPCP, KCMF1, PAFAH1B1, REEP3, CHGB, ZNF518A, LTBP1, GLS2, PLCXD3, AKIRIN1, IRS2, VSIG10, RPLP1, ANTXR1, CDK19, HMGXB4, RAI1, SNX29, TM9SF4, CD55, LIMS1, STAM2, PTK2, ELF2,
ATG13, SETDB1, LUC7L3, UNC13A, AKR1C1, NOSTRIN, LAPTM4B, SYNJ2, SLC2A1, HEATR5B, CHD3, WDR73, ACYP2, FERMT2, KANSL1, PDK4, BRD10, SLC38A2, HECTD1, AKAP13, PTPRK, ABTB3, CNKSR2, DCAF6, MACROD2,
DENND4A, ARHGEF28, VPS53, ABCC4, USP36, BRAF, GNA12, TACC1, PIKFYVE, PON2, ENAH, ADCY9, ATRN, TMEM41B, SLC2A6, TANK, STK32B, TMEM120B, PIP5K1A, TRPC4AP, PSME3IP1, CFH, NIPSNAP1, EIF3B, KLHL5,
N4BP2L2, DIDO1, QTMAN, HECW1, CASK, KAT6A, PCMTD1, KLHDC4, NR2C1, GALNT10, PTGS2, LMAN1, TBC1D2B, SEC24A, HDLBP, UACA, SIPA1L3, GOLM1, NEMF, PRTG, EGFR, PIK3C2A, ARF4, RNF170, HDAC7,
SFXN1, GOLPH3L, XPO4, TVP23B, SCMH1, CEACAM1, EZR, RPRD1A, PCED1B, RBM23, TXLNG, CFDP1, RNF217, ZNF146, HNRNPL, SIPA1L1, SND1, MORF4L2, XPOT, ARFGEF1, PRKAG2, CRADD, ACBD3, PAPPA, FAF2,
HERC1, LDLRAD4, NPC1, DOCK5, UBR2, PUM2, QKI, FGFR1, TRIM33, FILIP1, HEATR3, ATXN3, KLF6, CNKSR3, ARFGEF3, AKAP1, CERS6, DIPK1A, ITSN1, SMAD2, KDM5B, CDHR3, UBE2Q2, CNTNAP3, CHCHD3,
BMP2K, EPB41L4A, CTCF, OSGIN2, AHCYL1, MEF2A, DNM2, BICRAL, SNX27, FRMD5, SNX9, CBFA2T2, ERBB3, GDF15, STIL, DHX32, MSH2, AVL9, FAM133B, FOXRED2, SEPTIN6, TM4SF1, MICU2, GNE, SLC2A3,
YAP1, STK24, SPIDR, KIFC3, TP53BP2, VKORC1L1, MAST4, C11orf58, GOLGA4, BMERB1, PAPSS2, SPG11, TMC5, TRAP1, SEPTIN11, CEP95, FMN2, NAA25, FUT8, IPO11, CD46, COL26A1, ADAM10, ELAVL1, EMC7,
LMNA, ESYT2, OSBPL3, HNRNPC, TASOR2, PCCA, RHOBTB3, RSF1, TMF1, KIF1C, MINPP1, CTIF, MMS19, ERBIN, PRG2, MARK4, HAGH, SLC7A5, CDKN3, ARHGAP29, VRK2, SLC35E1, RAB6A, DMXL1, PSEN1,
NUMA1, FOCAD, STAG2, USP25, RALGAPB, YIPF4, SH3KBP1, NECTIN2, HIBCH, NUCB1, NDUFAF6, ATF7IP2, PRICKLE2, LIPH, AZIN1, FANCL, NCOA7, XRRA1, COG5, OPHN1, DNAJC3, USP15, SNX8, JDP2, SKIL,
ICE2, TNS3, ATG7, RIMKLB, SEC23B, TRA2B, CHD6, MAGT1, TIMP2, RALGAPA1, CLIP4, NCOA2, ZFP64, DEAF1, ACOT9, NR4A1, RBMS1, SLTM, CYBRD1, ANXA11, MAPK6, HERC2, ABCD3, PSD3, MRPS23
